Molecular Mechanism Hematopoiesis-Enhancing Srt3025 GSE60941 1
Mus musculus, Enrichr library RNAseq Automatic GEO Signatures Mouse

Study: GSE60941
Set type: genes differentially expressed between conditions of a GEO RNA-seq study

Up-regulated or higher (250):
5730522E02Rik, Ubb-ps, Prrg2, Stx19, Rabggta, Ddit4, Cd33, Samd5, Alox12, Parp3, Cers1, Coxfa4l3, Ifnz, Fbxl15, Sap25, Eln, Ppm1k, Zbtb48, Rmnd5b, Pramel4, A730071L15Rik, Itgam, Sugp2, Fxyd1, Flad1,
Rpl17-ps8, Snx32, Map2k2, Arhgef16, Flot1, Rpl17-ps9, N4bp3, Tmc5, Hspb2, Rhov, Zbtb35, Kif9, Prr36, Rpl10-ps6, Pim1, Slc12a9, Slc25a33, Gm43442, Gm12599, Gm20605, Trim46, Sphk1, Grb7, Grtp1, Tmem121b,
Gm10642, Hoxa9, Stac3, Arhgef1, Sox18, Slc27a1, Dtx3, Gm16042, Nrarp, Clk1, Sptb, Lgi4, Slc2a4rg-ps, H2af-ps2, Kdm6b, Leng8, Dnah8, Fam193b, Bahd1, Ca1, Ccnl2, Npr2, Dhrs11, Jmjd6, Plekhh1,
Brms1l, Hoxa3, Csnk2a1-ps3, Magi1, Fam181b, Rbm38, Sema4g, Sh3gl1, Il17re, Larp7-ps, Igflr1, Cd276, Sema4a, Dbndd2, Nkx2-3, Plxna3, Rabep2, Sik1, Clmb, Kel, Tle2, Tspyl2, Egfl7, Slc16a12, Bmal2,
Cdv3-ps, Scn1b, Map6, Grina, Khdrbs3, Hook2, Hoxa6, Efnb1, Ermap, Thbs1, Skil, Gm9057, Gm27029, Wfdc18, Prss36, Gm21811, Gm28374, Nab2, Trabd2b, Inka2, BC034090, Ccdc163, Sbsn, Pomgnt2, Gbp4,
Tmem181b-ps, Kcng2, Safb2, Ttc21a, Zfp503, Bhlha15, Klhl32, Stxbp4, Ern1, Gm29394, Clk4, Rgl2, Gm11821, Slc25a22, Gm13147, Blk, GM45233, Gpcpd1, H2-Q5, Fam221b, Gm8741, Gm7281, Samd8, Rps6kb2, Taf1c,
Ctla4, Ppp2r3d, Rgs14, Pglyrp1, Rasa4, Ppox, Gas6, Mblac2, Gm21985, Bbc3, Palmd, Myl10, AC149090.1, Usp50, Rpl17-ps5, Rap1gap, Clcf1, Llgl2, Rnf208, Mical2, Sgk1, H2-Ob, GM26602, Csad, Gm10401,
Gm8242, Doc2g, 9330151L19Rik, Gm5805, Sorcs2, Cacnb1, Akap8l, Zgpat, GM42688, Naprt, Hk3, Rasal3, Prame62, Adamts10, Sirt4, Bcl9l, Gm3029, Proser1, Tnip3, Mbd6, Gm12079, Plppr3, Clasrp, Per2, Panx2,
Fxyd7, Eva1a, Cdkn1a, Rgs11, Vegfa, Tlcd4, Tmem121, Slc34a3, Tmem132b, Mepce, Scube3, D930048N14Rik, Csrnp2, Gsn, Exosc6, Tmc8, Csf2ra, Creb5, Cxcr5, Sgpp2, Slc16a11, Rps15a-ps6, Phf21b, Ankle1, Ercc2,
Arhgap6, Als2cl, Prpf40b, Fbxl12, Kpna2rt, Slc29a2, Zfp1003, Pklr, Tmem191, Pde6g, Pgr, Gpr174, Paqr9, Sesn2, Phf1, Gramd1a, Gm20683, Rpl9-ps6, Acap3, Pakap, Slc22a17, Dgkq, Sirt7, Agrp, Gm15154

Down-regulated or lower (250):
4930579G24Rik, Abcb7, Acaca, Afg2a, AI182371, Akt3, Aldh1l2, Alms1, Ank, Apaf1, Arfgef3, Arhgap20, Arhgap35, Asf1b, Atl3, Atm, Atp6-ps, Baz1b, Brca1, Btbd7, C2cd3, Cbx5, Ccdc166, Ccr1, Ccr2,
Cd48, Cdc45, Cdk6, Cers6, Cited2, Cnot1, Cnot6l, Coa5, Cpa2, Cpm, Cst7, Ctdspl, Ctsg, Cubn, Dclre1a, Dennd11, Depp1, Dhfr, Dock1, Dpy19l1, Dtl, Eif2ak2, Enpp4, Etv1, Evc,
Fabp4, Fat2, Fbln1, Fkbp5, Galnt1, Galnt4, Garre1, Gm10123, Gm10340, Gm10359, GM11518, Gm12420, Gm12669, Gm12671, Gm12715, Gm12918, Gm13323, Gm13453, Gm14017, Gm14150, Gm14288, Gm14633, Gm14760, Gm15387, Gm15429,
Gm15481, Gm15801, Gm16415, Gm16580, Gm17052, Gm20056, Gm20474, Gm20479, Gm2223, Gm2427, Gm26712, Gm27021, GM28048, Gm28438, Gm28539, Gm36189, Gm42674, GM43796, Gm43802, Gm44911, Gm45140, Gm5616, Gm5913, Gm6254, Gm6430,
Gm6939, Gm7488, Gm8783, Gm8956, Gm9294, Gm9761, Gmps, Gpc3, Gpi-ps, Gpr31b, Gsk3b, H2bc4, Haus2, Hdgfl3, Cpd, Hsp90ab1, Hycc1, Id1, Ifi209, Ifi27, Ifi44, Ifit1, Ifitm3, Il12rb2, Il4,
Irf7, Irf9, Irgm1, Jcad, Kntc1, Lancl2, Larp4b, Lepr, Lgals9, Lrrc58, Luzp1, Mapk6, Matn2, Mbnl3, Mcm3, Mcm4, Mcm6, Mid1, Mlf1, Mpo, Mrpl1, Ms4a6b, Ms4a6c, Msh3, Msmp,
Myh10, Myzap, Ncoa7, Neo1, Nr2c2, Nrip1, Nsd2, Nup155, Oas1a, Oas1g, Oas2, Oasl1, Oip5, Or4k40, Paics, Parp14, Parp9, Pcdhga2, Pcna, Pdlim1, Pdp1, Pitpnb, Plac8, Plcb1, Pole3,
Ppp1r3b, Ppp2r3a, Prkar2a, Prkd1, Prnd, Ptgr2, Pus10, Ralgps2, Rex2, Rfwd3, Rfx7, Rlf, Rlim, Rmi2, Rnase4, Rnf213, Rpl14-ps1, Rpl23a-ps3, Rpl3-ps2, Rps12, Rps2-ps5, Rps6-ps4, Rps6ka3, Rtp4, Serpina3g,
Setx, Rfc1, Slc24a3, Slc25a13, Slx4ip, Smarcc1, Smpdl3b, Socs2, Spin4, Ssh2, St6galnac2, St8sia2, Supt16, Svep1, Syt14, Tespa1, Tfdp2, Tgfa, Tgfbr3, Thsd7b, Thy1, Tmx2, Topbp1, Trbv12-2, Trim25,
Trps1, Tspyl5, Usp1, Usp18, Usp37, Usp49, Wnk2, Wnk3, Xaf1, Rad51, Zc3hav1, Zdhhc21, Zdhhc6, Zfp266, Zfp429, Zfp536, Zfp617, Zfp618, Zfp708, Zfp748, Zfp941, Zkscan1, Zmynd10, Znf41-ps, Zscan12
